POM121C
Homo sapiens, CM4AI KOLF21J CRISPRi Gene Perturbation Atlas, Harmonizome

Up-regulated genes (302):
ABCB1, ABCC11, ABCC2, ABHD1, ACAA1, ACR, ACTA1, ACTL8, ADAM7, ADGRA3, ADGRE3, ADGRF5, AFF4, AKR7A3, ALOX15B, AMZ1, ANKLE2, ANKRD31, ANKRD34A, APP, AQP6, ARL5C, ARMCX4, ARVCF, ASB17,
ASB4, ATP13A4, ATP1B2, ATP5MGL, ATP6V0D2, ATXN3, AVPI1, BCAM, BCAR3, BHLHE40, BIN2, BIRC7, BRINP2, C10orf67, C10orf90, C11orf16, C1orf115, C1orf210, C1QTNF9B, C20orf204, C9, CACNA1B, CCDC178, CCKBR, CCNL1,
CD163L1, CD1D, CD38, CD53, CD86, CDH17, CDIP1, CELA2A, CFAP65, CHD3, CHI3L2, CHRNA1, CHRNA6, CLIP4, CLNK, CPB2, CPHXL2, CRYBG3, CTRB1, CXCR6, CYB5R5, CYP26B1, CYP4V2, DCDC2B, DEFB134,
DGKA, DIO3, DLG2, DLGAP2, DNAI7, DNASE2B, DOCK9, DRD4, DRP2, E2F8, EBLN1, ENTPD8, EOMES, EPHA5, EPN3, EPO, ERICH3, EXOC7, EXT1, FAM124A, FAM168B, FAM171A1, FCER1G, FGF6, FOXB1,
FPR2, FREY1, FXYD2, GABRD, GALNT1, GALNT8, GAS2L3, GDNF, GH2, GLI3, GLS2, GLUD2, GLYATL1B, GNG8, GOLGA6C, GOLGA8H, GP1BA, GPR68, GRIP2, GRK7, GSDMC, GSG1L, GTF3A, HHATL, HJV,
HNRNPU, HRH1, HTRA4, ICAM2, IL31RA, ILDR2, INO80, INTS9, IRX5, KCNA7, KCNE2, KCNJ6, KIAA2012, KIF7, KLF7, KLK15, LAMB4, LDB2, LMNTD1, LRP11, LRP12, LRP8, LRRC10B, LRRIQ4, LRRK2,
LVRN, MAML3, MAP1LC3C, MC1R, MLN, MMP3, MORC3, MRPS9, MS4A4A, MUC20, MYF6, MYH4, MYL7, NLRP1, NLRP6, NMBR, NOTUM, NPBWR1, NRSN1, NSD3, NSMCE2, NUP153, NUPR1, NUTM2D, ODAPH,
OPCML, OR2J2, OR4D9, OR4M2, OR52E5, OR56B2, OTOP2, OXSM, PALD1, PCNX2, PCSK4, PDE1A, PENK, PGR, PHACTR3, PHOX2A, PHYHD1, PIK3CB, PKIG, PLAGL1, PLGLB1, POLR1C, POLR2G, POLR2J3, PPM1G,
PPP2R5E, PRDM8, PRELP, PRICKLE4, PROK1, PRRT1B, PRSS33, PSD2, PSMA8, PTPN21, PTPN22, RABGGTB, RAD9B, RASD1, REP15, RETREG3, RFPL3, RGPD6, RHOJ, RILPL1, ROPN1L, RRP12, RTL5, S100A1, SAMD4A,
SDR42E1, SEC63, SECISBP2, SEL1L2, SEPTIN12, SERGEF, SERPINA10, SFTPB, SHISA8, SLC2A5, SLC36A3, SLC36A4, SLC46A2, SLC6A12, SLC6A17, SLC6A18, SLC71A2, SLC7A4, SLMAP, SMARCA1, SMIM10L2A, SMIM14, SMIM31, SMIM43, SOX30,
SP140L, SPACA5, SPEF1, SPEGNB, SPOCK2, SRMS, SSTR3, STPG1, STRIP1, SULT1A4, SYCP2, TACSTD2, TAL2, TARDBP, TAS2R3, TAS2R46, TBC1D25, TBCEL, TBX18, TEKTL1, TENT5D, THEM6, TIGIT, TLDC2, TMEM120B,
TMEM242, TMEM275, TMEM70, TMEM97, TNFRSF6B, TPPP3, TPSG1, TPTE, TRIM8, TSPAN32, TTC36, TXNDC2, UGT1A10, UNC119B, UPK3B, VEGFD, VSIG8, VTCN1, WDR59, WDR87, WNT2B, XPO4, ZMYND12, ZNF112, ZNF384,
ZNF717, ZNF804A
